# DPPA2

Organism: Homo sapiens
Source: Harmonizome dataset CM4AI KOLF21J CRISPRi Gene Perturbation Atlas
Set type: gene perturbation
Association: gene-gene perturbation associations by differential expression of gene A following perturbation of gene B
Measurement: gene expression by RNA-seq

developmental pluripotency associated 2.  (NCBI Entrez Gene Database, 151871)

Increased expression (275):
MAP1LC3C, PTX3, OR52A5, AKR1C2, MUC2, DCAF4L1, PON1, PDYN, RRAD, FCGBP, GSTM3, UCP3, CSTL1, ARHGAP32, KNG1, SCN2B, CAPN14, ISM2, ERAS, CES3, GJA3, SIX2, FOLR1, ZNF17, KEAP1,
NPAP1, CHRND, GIP, SLC26A4, EPHX4, C6orf58, WWTR1, CLEC5A, F2, ATP8B4, IFI6, LRRC61, CRYGB, BFSP2, ATOH7, REM2, LVRN, GPAT2, CFAP54, KIAA2012, MOGAT3, MANSC4, GDNF, TNC, MACF1,
RSPO2, SSTR5, TNFSF13, SIRT2, SPRR1B, GADL1, SFTPB, ARRDC4, RGPD4, PNLDC1, LOC107986837, ERFE, CFAP157, CPLANE2, INKA1, CCDC198, ATP23, CFAP65, MISP3, GOLGA6L7, ZNF70, ST6GALNAC1, GPR34, ALX4, H2AC1,
UBE2L5, EPCIP, DNAAF19, RPS21-DT, SYT15B, SAXO4, H2BK1, C1orf202, CFAP97D2, GNG5B, SMIM35, AKAIN1, MINDY4B, CFAP299, PLN, TMEM106C, PLB1, CNTFR, CELA2A, S100G, TMEM179, CCDC122, PLEKHD1, TMEM233, LDHAL6A,
CKM, THPO, AMBP, LGALS7B, PGA3, NOXA1, DUSP8, SPRR2D, CNIH2, FOXN4, TMPRSS4, ABO, ABCA9, UBE2QL1, MROH5, MYO18B, ZNF683, PXDC1, LGSN, TMIE, NR4A3, SLC14A1, CCDC27, C2CD4B, PCDHGA2,
LMOD3, HCK, LYL1, ISL1, GRIN3B, SCARF1, ANKS4B, PCDHA11, TRAPPC4, SAMD7, IRGM, TNNI3K, TRADD, NLRC5, CEBPA, DQX1, C6orf163, AQP3, CXCR6, DXO, GET4, CDHR1, JSRP1, TMEM61, OAZ3,
TDRD12, UTS2R, NTM, LDLRAD3, INSL6, RASA4, GPR146, BHMT, ESPNL, ABI3, CASQ1, PCDH20, LMX1A, WNT4, SNAP91, CCDC177, MOBP, LOXHD1, RIBC2, APOBEC2, GDPD4, B4GALNT2, XIRP2, CST4, KLHDC8A,
CTSS, PRTN3, OR5B2, NOBOX, LHX8, PSG8, TCAP, UPK1B, PTGDR, NUP88, MLC1, ALDH8A1, FGF18, MT1M, POU3F2, NUTM2D, PRSS50, FOSB, CYBB, SERPIND1, TRPM1, NOD2, MACC1, NPB, PCDHGA12,
SNAI2, WNK4, PSTPIP1, SLC25A23, GALNT5, NKPD1, ADAM29, C22orf23, CASS4, PCDHGB7, PCDHGB5, BMX, PCDHGB1, DCAF12L2, HS3ST6, ERMN, FNDC5, TFAP2B, TARS2, ZNF3, BTRC, DYNLT1, DNTTIP2, SARM1, ATF4,
RBCK1, PHF1, FYB2, TAOK1, BRIP1, ELL2, TVP23C, C1orf21, ACCS, ZNF763, FILIP1L, RAVER1, TRIB2, RNF130, MITD1, CHRM5, ABCB7, BZW1, CERS2, CHRNB1, TMEM135, ABHD18, ZMAT4, PPP1R26, RNF6,
RPL38, ZNF213, ADGRG6, LMO7, DNM3, TENM2, ZYX, TMEM14A, APOL2, GRID2, QTGAL, FER, SRRM4, PRAG1, CFAP68, THAP6, PHACTR2, DDX1, CDR2, PCNX3, HSD17B2, RETREG1, ZNF678, METTL25, SYN3

Decreased expression (148):
- KCTD7 (potassium channel tetramerization domain containing 7)
- BSPRY (B-box and SPRY domain containing)
- SPAG4 (sperm associated antigen 4)
- PP2D1 (protein phosphatase 2C like domain containing 1)
- SCART1 (scavenger receptor family member expressed on T cells 1)
- TMEM79 (transmembrane protein 79)
- KCNAB1 (potassium voltage-gated channel subfamily A regulatory beta subunit 1)
- ZNF555 (zinc finger protein 555)
- SENP8 (SUMO peptidase family member, NEDD8 specific)
- FAM133A (family with sequence similarity 133 member A)
- CST3 (cystatin C)
- ABHD14A (abhydrolase domain containing 14A)
- MMP11 (matrix metallopeptidase 11)
- AHNAK2 (AHNAK nucleoprotein 2)
- MLX (MAX dimerization protein MLX)
- AOC1 (amine oxidase copper containing 1)
- TMEM44 (transmembrane protein 44)
- ACTL6B (actin like 6B)
- ALDH1A3 (aldehyde dehydrogenase 1 family member A3)
- CCR10 (C-C motif chemokine receptor 10)
- HCN2 (hyperpolarization activated cyclic nucleotide gated potassium and sodium channel 2)
- GLYCTK (glycerate kinase)
- ZNF491 (zinc finger protein 491)
- TSGA10IP (testis specific 10 interacting protein)
- ZC3H11A (zinc finger CCCH-type containing 11A)
- GUSB (glucuronidase beta)
- AKAP7 (A-kinase anchoring protein 7)
- LSM14B (LSM family member 14B)
- PARK7 (Parkinsonism associated deglycase)
- GTF3C2 (general transcription factor IIIC subunit 2)
- APC2 (APC regulator of Wnt signaling pathway 2)
- EPAS1 (endothelial PAS domain protein 1)
- JUNB (JunB proto-oncogene, AP-1 transcription factor subunit)
- ARSD (arylsulfatase D)
- SPOCD1 (SPOC domain containing 1)
- ADAM33 (ADAM metallopeptidase domain 33)
- AIFM3 (AIF family member 3)
- TUBB4A (tubulin beta 4A class IVa)
- CCDC68 (coiled-coil domain containing 68)
- HCRTR1 (hypocretin receptor 1)
- SCN4A (sodium voltage-gated channel alpha subunit 4)
- COX6B2 (cytochrome c oxidase subunit 6B2)
- SLITRK3 (SLIT and NTRK like family member 3)
- FBXO32 (F-box protein 32)
- TMEM102 (transmembrane protein 102)
- SLC7A10 (solute carrier family 7 member 10)
- MAP7 (microtubule associated protein 7)
- CFAP44 (cilia and flagella associated protein 44)
- FAAP24 (FA core complex associated protein 24)
- SLCO2A1 (solute carrier organic anion transporter family member 2A1)
- TGFA (transforming growth factor alpha)
- FBXO48 (F-box protein 48)
- EOLA1 (endothelium and lymphocyte associated ASCH domain 1)
- NTHL1 (nth like DNA glycosylase 1)
- PEBP4 (phosphatidylethanolamine binding protein 4)
- ADGRA3 (adhesion G protein-coupled receptor A3)
- YRDC (yrdC N6-threonylcarbamoyltransferase domain containing)
- AHRR (aryl hydrocarbon receptor repressor)
- EIF5AL1 (eukaryotic translation initiation factor 5A like 1)
- H4C11 (H4 clustered histone 11)
- LPCAT3 (lysophosphatidylcholine acyltransferase 3)
- LINC02762 (long independently transcribed non-coding RNA 2762)
- U2AF1L4 (U2 small nuclear RNA auxiliary factor 1 like 4)
- RRAS2 (RAS related 2)
- FUT4 (fucosyltransferase 4)
- CEP78 (centrosomal protein 78)
- ZNF784 (zinc finger protein 784)
- CFAP126 (cilia and flagella associated protein 126)
- ZNF419 (zinc finger protein 419)
- CMTM1 (CKLF like MARVEL transmembrane domain containing 1)
- TMEM253 (transmembrane protein 253)
- POU3F1 (POU class 3 homeobox 1)
- ZDHHC2 (zDHHC palmitoyltransferase 2)
- MUC12 (mucin 12, cell surface associated)
- AOC2 (amine oxidase copper containing 2)
- NINJ2 (ninjurin 2)
- TMEM145 (transmembrane protein 145)
- TOMM6 (translocase of outer mitochondrial membrane 6)
- GPX1 (glutathione peroxidase 1)
- DUSP11 (dual specificity phosphatase 11)
- TOMM22 (translocase of outer mitochondrial membrane 22)
- FARS2 (phenylalanyl-tRNA synthetase 2, mitochondrial)
- PHF19 (PHD finger protein 19)
- ZNF10 (zinc finger protein 10)
- CNOT1 (CCR4-NOT transcription complex subunit 1)
- CLVS2 (clavesin 2)
- AAR2 (AAR2 splicing factor)
- MFAP3L (microfibril associated protein 3 like)
- DNAJB1 (DnaJ heat shock protein family (Hsp40) member B1)
- ASF1A (anti-silencing function 1A histone chaperone)
- RNF14 (ring finger protein 14)
- MAP2K1 (mitogen-activated protein kinase kinase 1)
- TNNT2 (troponin T2, cardiac type)
- DLST (dihydrolipoamide S-succinyltransferase)
- TPI1 (triosephosphate isomerase 1)
- VAMP1 (vesicle associated membrane protein 1)
- STK11IP (serine/threonine kinase 11 interacting protein)
- NHLRC3 (NHL repeat containing 3)
- ATOSA (atos homolog A)
- KAT8 (lysine acetyltransferase 8)
- ECSCR (endothelial cell surface expressed chemotaxis and apoptosis regulator)
- CHMP4C (charged multivesicular body protein 4C)
- PLCG2 (phospholipase C gamma 2)
- BLCAP (BLCAP apoptosis inducing factor)
- RAD17 (RAD17 checkpoint clamp loader component)
- LRRC75A (leucine rich repeat containing 75A)
- PSMD7 (proteasome 26S subunit, non-ATPase 7)
- HMGN3 (high mobility group nucleosomal binding domain 3)
- INPP5B (inositol polyphosphate-5-phosphatase B)
- RBP1 (retinol binding protein 1)
- GOLGA5 (golgin A5)
- KRABD3 (KRAB domain containing 3)
- ERICH5 (glutamate rich 5)
- ZNF214 (zinc finger protein 214)
- ATP5PO (ATP synthase peripheral stalk subunit OSCP)
- ANKRD24 (ankyrin repeat domain 24)
- RPS12 (ribosomal protein S12)
- MAP3K3 (mitogen-activated protein kinase kinase kinase 3)
- TDRD7 (tudor domain containing 7)
- ACOX1 (acyl-CoA oxidase 1)
- SLC26A11 (solute carrier family 26 member 11)
- ECI2 (enoyl-CoA delta isomerase 2)
- PXDN (peroxidasin)
- LAG3 (lymphocyte activating 3)
- SULT1C4 (sulfotransferase family 1C member 4)
- RASGRP4 (RAS guanyl releasing protein 4)
- LPAR6 (lysophosphatidic acid receptor 6)
- SOX21 (SRY-box transcription factor 21)
- GARIN2 (golgi associated RAB2 interactor family member 2)
- NPIPA6 (nuclear pore complex interacting protein family, member A6)
- NPNT (nephronectin)
- DEF6 (DEF6 guanine nucleotide exchange factor)
- SUMO4 (small ubiquitin like modifier 4)
- FGFR3 (fibroblast growth factor receptor 3)
- NKD1 (NKD inhibitor of Wnt signaling pathway 1)
- ARID5A (AT-rich interaction domain 5A)
- KCNE5 (potassium voltage-gated channel subfamily E regulatory subunit 5)
- MOGAT1 (monoacylglycerol O-acyltransferase 1)
- RPS6KA3 (ribosomal protein S6 kinase A3)
- GGA2 (golgi associated, gamma adaptin ear containing, ARF binding protein 2)
- HMGXB3 (HMG-box containing 3)
- PDZK1 (PDZ domain containing 1)
- PKIG (cAMP-dependent protein kinase inhibitor gamma)
- PPP1R12A (protein phosphatase 1 regulatory subunit 12A)
- SLC25A27 (solute carrier family 25 member 27)
- GAMT (guanidinoacetate N-methyltransferase)
- SNX12 (sorting nexin 12)
- RBM25 (RNA binding motif protein 25)
